Organism: Homo sapiens
Source: Harmonizome dataset LINCS L1000 CMAP Signatures of Differentially Expressed Genes for Small Molecules
Set type: small molecule perturbation
Association: gene-small molecule associations by differential expression of gene following small molecule perturbation
Measurement: gene expression by L1000 assay

Increased expression (76):
NUPR1, HMGCR, MT1HL1, CEACAM5, NIBAN1, ARHGEF2, ABAT, ZBTB18, GSN, SERPINE1, SERPINA3, MCL1, CES1, INHBA, CDKN1C, THBD, LGR5, DUSP5, MT1M, 1060P11.3, GEM, VCAN, HMOX1, SPINK1, MT1G,
CHIC2, DDIT4, PDLIM5, GADD45B, FOSL1, HERPUD1, CXCL8, AKR1B10, TFF3, SMAD7, BTG2, ZMIZ1, SLC7A11, MGP, MT1E, F3, DDIT3, ARHGEF40, MTHFD2, MT1X, TLR4, DUOX2, AKR1C3, NEDD9, EGR1,
GNAS, GOLM1, TRIB3, ACKR3, SAT1, HBB, CDKN1A, MT1H, SFRP1, IER3, BHLHE40, MT1F, KLF4, ZFP36, SPARC, PLCB1, MAP1B, PLAUR, PHLDA1, CEACAM6, ID1, ATF3, EMP1, DNAJC12, CST3,
GRB10

Decreased expression (35):
- ACAA2 (acetyl-CoA acyltransferase 2)
- ADH1B (alcohol dehydrogenase 1B (class I), beta polypeptide)
- ADI1 (acireductone dioxygenase 1)
- ASS1 (argininosuccinate synthase 1)
- C3 (complement C3)
- CAV1 (caveolin 1)
- CAV2 (caveolin 2)
- CDH6 (cadherin 6)
- CFB (complement factor B)
- CITED2 (Cbp/p300 interacting transactivator with ED-rich tail 2)
- CRABP2 (cellular retinoic acid binding protein 2)
- DENND2D (DENN domain containing 2D)
- DNAJA1 (DnaJ heat shock protein family (Hsp40) member A1)
- HP (haptoglobin)
- HSPB1 (heat shock protein family B (small) member 1)
- IL17RB (interleukin 17 receptor B)
- ITGB1BP1 (integrin subunit beta 1 binding protein 1)
- KANK1 (KN motif and ankyrin repeat domains 1)
- KIF20A (kinesin family member 20A)
- LARP1 (La ribonucleoprotein 1, translational regulator)
- LUM (lumican)
- LXN (latexin)
- MCM3 (minichromosome maintenance complex component 3)
- MFAP3L (microfibril associated protein 3 like)
- MUC16 (mucin 16, cell surface associated)
- NVL (nuclear VCP like)
- OSBPL10 (oxysterol binding protein like 10)
- OXA1L (OXA1L mitochondrial inner membrane insertase)
- PEG10 (paternally expressed 10)
- POLE2 (DNA polymerase epsilon 2, accessory subunit)
- RRM2 (ribonucleotide reductase regulatory subunit M2)
- SLPI (secretory leukocyte peptidase inhibitor)
- TFRC (transferrin receptor)
- TRIB2 (tribbles pseudokinase 2)
- TUBB (tubulin beta class I)

Gene list: BRD-K10705233_GW405833 hydrochloride_HEPG2_6.0_h_40.0_um
